# Tolerogenic steady pathogens matured inflammation, PMC5835767 (Table1)

Organism: Homo sapiens
Source: Enrichr library Table Mining of CRISPR Studies
Set type: hits from tables of published CRISPR screens

Genes (17):
- ADORA2A (adenosine A2a receptor)
- CCL5 (C-C motif chemokine ligand 5)
- CD200 (CD200 molecule)
- CD274 (CD274 molecule)
- CD83 (CD83 molecule)
- IDO1 (indoleamine 2,3-dioxygenase 1)
- IL12B (interleukin 12B)
- INHBA (inhibin subunit beta A)
- ITGB8 (integrin subunit beta 8)
- OPTN (optineurin)
- RELB (RELB proto-oncogene, NF-kB subunit)
- SLAMF1 (signaling lymphocytic activation molecule family member 1)
- SLAMF7 (SLAM family member 7)
- SOCS2 (suppressor of cytokine signaling 2)
- TGFB2 (transforming growth factor beta 2)
- THBS1 (thrombospondin 1)
- VEGFA (vascular endothelial growth factor A)

Study: PMC5835767
